Organism: Mus musculus
Source: Enrichr library Gene Perturbations from GEO
Set type: genes differentially expressed after knockdown, knockout, mutation or overexpression of the named gene
Resource: http://www.ncbi.nlm.nih.gov/geo/

Up-regulated or higher (380):
Trip4, Clec2i, Ifi205, Zfp600, Zdhhc15, Zfp1008, Zfp457, AI987944, Oasl1, Tmem267, Phf11d, BC094916, Nuf2, Zfp950, Zfp229, Gm6020, C1d, Snord58b, Lrrd1, Mrgpra6, LOC100505155, Cfb, Or5d38, Or5p76, Hsf3,
Chic1, Sgtb, Chac2, Mir125b-2, Rpap2, Gm4841, Ctla2b, Zfp791, Samt2, Cxcl11, Zdhhc2, Zfp998, 2700099C18Rik, Or4z4, Omd, Ap5m1, Il15, Fam72a, Pnp, Zfp26, Slc22a30, Or7e169, Or8k18, Rasl2-9, Pcbd1,
Mir29a, Mir687, Orc4, Cd46, Zfp472, Mep1a, Rgs1, Akr1c12, Ddx60, Mmp27, Dleu2, Mob4, Igf2bp2, Zfp51, Zfp944, Casp4, Klhl28, Cenpq, Ppbp, Epm2a, Zfp882, Snora19, Grk4, Astl, Adgrg7,
Ifit3b, Gpat3, Cd55, Tasl2, Zfp518a, Serpinb9, Mettl18, Rsrc1, Tspan7, Iigp1c, Ccnc, Ifit2, Tnfsf8, Ramacl, Or5al7, Arap2, Extl2, Mirlet7c-1, Zfp120, Slc15a2, Defb38, Mirlet7f-1, Zfp458, Vmn1r43, Or5ak20,
Ms4a4a, Coq3, Cd69, Prss50, Cd4, Ccl7, Malat1, Mrpl42, Dbil5, Platr25, Or8b53, Tyw5, Il1r1, Gpr85, Smurf2, Vipr2, Gbp7, Actr6, Lsp1, Ptgs2, Zfp758, Senp8, Isg20, Cyp2c69, Ccrl2,
Or1j15, Utp18, Ifi209, Mir146, Slc60a2-ps2, H2-Q6, Taf7, Or7c19, Catsperb, Gbp11, Cmah, Ifi44, Siglece, Nfyb, Aim2, Top1, Gtf3c2, Arhgef26, Pacrg, Vmn1r40, Gm7609, Cxcr3, Ca1, Mir128-1, Ms4a6b,
Ubxn2b, Cd55b, Zfp119a, Cenpk, Tax1bp1, Apod, Vmn2r79, Mmp13, Defb11, A530040E14Rik, Klrk1, Mir101a, BC023105, Slfn4, Or9i1, Cdkl4, Glrx3, Mir99a, Ift74, Sh2d1b1, Ap1s2, Dld, Mtrf1l, Rbm12b2, AW112010,
Zfp81, Or4a39, Acbd5, Nes, Phf11a, Nabp1, Mrpl32, Kcnj14, Zfp763, Fhl5, Sh2d1b2, Or52e19b, Plbd1, Or9m1b, OLFR64, Ctla2a, Pira11, Csn1s1, Cyp2a22, Or4f52, Fbxl4, A730045E13Rik, Cd86, Mir331, Ccdc125,
Mx1, Ccl12, Fcgr1, Gtf3c3, Slfn1, Mir16-1, Isg20l2, Gm6195, Zfp459, Usp37, Sp140, Zfp65, Cysltr2, Rnase2a, Prb1b, Birc3, Ly6i, Fktn, Hao1, Tmem69, Mrgpra9, Spry3, Nt5c3, Atl1, Rpp40,
Alg11, Gpr141, Cp, Cd300e, Nox1, Rad9b, Or4a2, Eif1ad15, Cxcl2, Acad12, Spin4, Tma16, Neto2, Mup6, C330018D20Rik, Snrpf, Eef1akmt2, Mak, Or13d1, G530011O06Rik, Or6c66, Ctnnd2, Bcl2a1c, Scimp, Zfp935,
1810009J06Rik, Mir350, F9, Zfp943, Fpr1, Tas2r122, Ly6a, Rab28, Stk39, Rnf138, Gbp4, Or5aq6, Ifi27l2a, Gm3604, Catspere2, Gm16441, Zfp868, Pde3b, Clca4a, Arid5a, Zfp959, Gramd2b, A530064D06RIK, Gm10778, Zfp931,
Clec1b, Stfa1, Naaladl2, Il1b, Cd5l, Or5d39, Cd79b, Zfp974, Bbs12, Ube2w, Arhgef12, Klra2, Zfp980, H2bc8, Slc9a7, Gnpnat1, Phtf1os, Gen1, Slc13a3, Mir221, Arhgap15, Septin6, Mir148b, Apol9b, Cd83,
Zfp942, Adh1, Dcbld2, Cypt2, Spic, Vsig4, Serpinb12, Crabp2, Il10, Ccr2, Ly6c1, Tnfsf10, Msantd4, Ifi47, Ccr5, Slc25a2, Cstad, Zfp873, Gm10759, Hgf, Papolg, Crebrf, Gm10484, Hesx1, Pde7b,
Fcgr4, Klk1b9, Slfn3, Zfp759, Or8g2, Treml2, Rnd3, Zfp300, Fdxacb1, Ms4a4c, Naa30, Gemin6, Chordc1, ADSS, Or5b109, Vpreb1a, Cd34, Carnmt1, Or2f2, Ublcp1, Radx, Csnk2a2ip, BC147527, Vmn1r64, Or52e15,
Mir18, Cfap68, Ccl8, Or6c206, Vnn3, Zfp934, Rsad2, Cyp4a31, Tgtp1, Ifi213, Bmi1, Spc25, Cyp2c39, Olr1, Mptx1, Trp53inp1, Atp6ap1l, Fgl2, Ear2, Zfp781b, Gem, 3830403N18Rik, Ddias, Zfp932, Zfp947,
D630023F18Rik, Lyzl6, Slc6a21, Ptgr2, Iigp1b

Down-regulated or lower (220):
4930596D02Rik, 9430069I07Rik, Acta2, Adamts5, Adcyap1, Adgre5, AF357355, Akr1c19, Arhgap40, Arhgef18, Bag3, BC028777, Bend3, Bfsp1, C79130, Cbln4, Cdhr1, Cimap1d, Cldn17, Cldn5, Cln6, Cluh, Col18a1, Col23a1, Col28a1,
Col8a1, Coxfa4l2, Cpa1, Cpne8, Creld1, Crtac1, Crygb, Cspg4, Ctsk, Cyp11a1, Cyp2d40, D030028M11Rik, Defb36, Dhcr24, Dkk3, Dlx2, Drc1, Dtx1, Dvl2, Eddm13, Efnb3, Egfl7, Fads2, Fam222a, Fam43b,
Fam78b, Fate1, Fkbp9, Fn1, Fndc5, Foxl2, Galnt13, Garin4, Gdf3, Gja1, Gm10655, Gm4884, Gpr150, Gps2, Grik5, Gstp1, Hjv, Hmga1, Hoxa4, Hspb7, Ifna13, Igfbp7, Ighv1-26, Igk-V28, Igkc,
Igkv1-135, Igkv9-120, Il20ra, Itgax, Kcng2, Kcnq4, Klc2, Klk1b4, Kmt5c, Ky, Lce3b, Lgsn, Lingo4, LOC433053, LOC637260, Lox, Lrrn2, Ltb, Lurap1, Magea14, Mal2, Map2k6, Mapk4, Mir1839, Mir26b,
Mir370, Mir375, Mir409, Mir497, Mmp14, Mmp23, Mmp9, Mmrn2, Ms4a10, Msi1, Ndst1, Neo1, Nmb, Nop16, Or11l3, Or2b11, Or2t48, Or4c117, Or52e8b, Or52s6, Or5h19, Or5p72, Or6c216, Or6c3b, Or6c8,
Or6d12, Or6f2, Or8b42, Or8k22, Or8k38, Or9a7, Pabpn1l, Pam16, Parvb, Pcbp3, Pcdh20, Pcdhb18, Pcolce, Pde2a, Pdgfra, Phgdh, Pianp, Plet1, Plppr1, Pou2af1, Pp2d1, Pramel27, Prcd, Prl5a1, Prps1l1,
Ptdss2, Ptgfrn, Ptgs1, Rbpms, Reep6, Rhoj, Rnase13, Rnf212, Rnu1b6, Scd4, Scn10a, Sdc1, Sdc2, Sema4b, Sema6d, Serinc2, Aig1, Shank1, Shisa9, Six5, Slc24a5, Slc38a4, Slc9a5, Snora41, Snord118,
Snord32a, Snord33, Snord34, Snord35a, Snord35b, Snord49b, Snord53, Snord68, Snord73b, Snord82, Snrpc, Sp9, Sparc, Spmip10, Spmip2, Steap3, Sts, Syndig1l, Tesc, Tgm1, Them6, Tm4sf1, Tmeff2, Tmem107, Tmem198,
Tmem212, Tmem91, Tmod1, Tmprss13, Trim63, Try10, Tssk3, Ttc9, Ttyh2, Tuft1, Uncx, Upp1, V165-D-J-C mu, Vaultrc5, Vax1, Vmn1r46, Vopp1, Ydjc, Zbtb8b, Zfp872

Gene set: Stat1 Stat1 delta beta (db), deficient for STAT1 dimer without C-termi mouse GSE48970 sample 1521
Study: GSE48970
